# ITGAV

Organism: Homo sapiens
Source: Harmonizome dataset LINCS L1000 CMAP CRISPR Knockout Consensus Signatures
Set type: gene perturbation
Association: gene-gene associations by differential expression of gene A following perturbation of gene B
Measurement: gene expression by L1000 assay

integrin, alpha V. This gene encodes a protein that is a member of the integrin superfamily. Integrins are heterodimeric integral membrane proteins composed of an alpha chain and a beta chain. This protein undergoes post-translational cleavage to yield disulfide-linked heavy and light chains that combine with multiple integrin beta chains to form different integrins. This protein has been shown to heterodimerize with beta 1, beta 3, beta 5, beta 6, and beta 8; the heterodimer of alpha v and beta 3 is the Vitronectin receptor. This protein interacts with several extracellular matrix proteins to mediate cell adhesion and may play a role in cell migration. It is proposed that this protein may regulate angiogenesis and cancer progression. Alternative splicing results in multiple transcript variants that encode different protein isoforms. Note that the integrin alpha 5 and integrin alpha V chains are produced by distinct genes. [provided by RefSeq, Jan 2015] (NCBI Entrez Gene Database, 3685)

Increased expression (249):
AKR1C2, AKR1C1, SPINK1, AKR1C3, CA12, CFB, GPX2, CHI3L1, FGG, SPP1, RAP1GAP, LXN, ADIRF, KYNU, TFPI, CYBA, TMEM176B, STC1, SELENBP1, PTGS2, S100P, ALDH1A1, GATM, CFI, TMT1A,
ASS1, FGB, EPHX1, CST1, CLU, HPGD, TRIB2, PLXNC1, CDH1, ALB, GPER1, SLC39A8, LGALS3BP, SERPINA1, MDK, CTSK, BAMBI, TPBG, CFH, PAN2, KCNJ15, HNMT, ATP9A, ELF3, FTH1,
MME, SPRY1, S100A8, PDGFD, PLAT, ERBB3, SERPINF1, DUSP6, GPNMB, C3, TST, IFITM1, CA2, SMAD7, GDF15, GPR137B, ACADVL, LMBRD1, FGA, PLD3, KCNJ2, IGFBP6, ASAH1, MBL2, RNASE1,
GPX3, HMGN3, SLPI, PLAAT3, HEY1, ALDH3A1, CYP4B1, CD74, SELENOP, NTS, CPA3, PRKAR2B, GREM1, IGFBP4, SEMA6A, SDC1, NDRG1, CSF2RB, MLPH, MMP7, AGL, DDIT4, AKR1B10, CYP4F3, RARRES1,
FOXF1, GSTK1, GUSB, SERPINI1, POLR2D, JUP, FCGRT, CYB5A, A2M, SERPINA5, ST6GAL1, F3, ZMIZ1, JCHAIN, HSD17B4, RARRES2, SULT1C2, BTG1, ALDOB, MMD, ABHD6, CPM, CTSH, CES1, EGF,
OLFML2A, AGR2, ALDH2, BHLHE41, C5, ADH1C, PDZK1, ACOT13, NOTCH1, STAP2, IL1R1, UGDH, CP, NCOA2, BTG2, TCN1, ELF1, GBA1LP, C14orf132, MAFB, APOC1, ITGB4, TIMP3, CSTA, TOX3,
ANKRD10, PLAAT4, SERINC5, PLEKHA5, TSKU, CUTA, DIO1, ZFP36L1, FGF13, GABRE, ACSM3, GNG11, RCBTB2, MKNK2, CFD, PPIC, ANPEP, CHAC1, TCIM, ADD3, MXRA5, SLC2A10, AREG, POU2AF1, FBP1,
ID1, ASPA, MECOM, OLFML3, TRIP6, PLXNB2, CEBPA, HSD17B11, PENK, GPRC5C, ALDH8A1, GPC3, PEPD, NID2, KRT13, ADGRG2, ALDH3A2, SLC7A8, NRIP1, TPSAB1, TBX2, ORAI3, MMP12, VAV3, PCMTD2,
EPS8, BCL3, VEGFA, FCGR2A, GRB7, SAMSN1, ROBO1, THY1, KLF5, TBX3, MPZL2, VWA5A, ZBTB38, CSGALNACT1, PDGFRA, GOLGA8A, PLPP3, RAB9A, CHST15, WFDC2, CAPN3, DPEP1, ALDH4A1, PFKFB3, APOL1,
ST6GALNAC2, IFI27, LTBP1, COLEC12, HGD, C4BPA, PDE8B, PTPRK, PON3, KIAA0930, BDH2, FGL1, SORBS1, MTUS1, TMEM176A, FABP4, ABL1, RHOBTB1, NRCAM, PTP4A3, REG1A, RBM47, NPY1R, MMP1

Decreased expression (249):
PITX3, NFATC3, IL13RA2, TUBB6, GUCY2C, CCNA2, LGALS13, FOSL1, MYBPC1, PDLIM2, TXNDC9, MPO, RAD23B, CDC42EP3, SELL, P3H2, PEG3, ODC1, MLF1, NMT2, CAV1, MCM6, CCN2, CHI3L2, COL4A1,
SACS, SOAT1, APBB2, FSTL1, TM4SF1, RRAS2, DPYSL3, GOLM1, SAC3D1, MEX3D, HACD1, ANXA6, CEP55, IFT57, PEA15, ENC1, NEK7, ATAD2, SPARC, KCTD12, PCNA, FJX1, ST6GALNAC5, DLGAP5, CD1E,
CCNB2, FERMT2, CAV2, DDAH1, HAPLN1, NIP7, KLF4, BIRC3, RACGAP1, MICAL2, MRPS16, CST6, PRKAG2, CD1B, CYBRD1, CASP2, DNAJC10, ARL5A, ACTL6A, RAD51, SPAG1, UNG, WT1, HS3ST1, IKBKE,
TGFB2, CRIM1, TMEM267, IL32, METTL8, VPS72, NUDT11, ADAT1, CNN3, CCR7, PAWR, CCNB1, RANBP1, PRPF19, LDLR, JPT1, CHPT1, COL2A1, BUB1, YWHAH, GLS, MAGEA4, DNAJC9, NTAQ1, ADGRE1,
MYBL1, ACTA2, AXL, SEPTIN6, SHCBP1, CSRP3, TUBB4B, FXYD6, RAB3B, CNPY3, ACOT9, KAZN, BIRC5, ANP32E, TYMS, ZNF468, AMOTL2, CRY1, HIKESHI, TEAD4, SMC2, IL1A, MRPL42, CHORDC1, KLHL7,
KLF6, CDCA3, ILF2, CCT4, EREG, PIP, TPX2, TCP11L1, FNBP1, CHEK1, ELANE, RPIA, NUP155, GTPBP8, SLC25A12, TBC1D31, EGFR, LMNB1, ADA, NUSAP1, POLE3, STMN1, CDC42, CTNNAL1, MSH2,
ERAP2, RAD51AP1, TLCD3A, BAG2, FSD1, CDC45, DSE, ZSCAN18, AQP4, NAV3, PBX3, PDHX, CCP110, EFEMP1, THBS1, MCM10, IL1RAP, GINS2, HAT1, NPM3, CENPN, ASCL1, CXCL13, FABP7, BMI1,
PIP5K1A, RAB23, KIF15, TIGAR, PLIN3, OTULINL, CPOX, CANT1, NCBP2, ELOVL4, DLX2, COG5, DONSON, MXRA7, NOLC1, NKX3-1, SERPINB7, RNPS1, NUP160, MCM2, PRPF4, SDHAF3, PKP2, SPDL1, SSR3,
IKZF1, RFWD3, TICAM1, LGALSL, CKS2, RFTN1, ETS1, SLC35A3, GUF1, PDSS1, FGFR1, WDR12, INHBA, HSD17B6, TMED9, ADRB2, MARCHF7, MAGEA3, HEG1, LGALS1, WDR47, CACNB2, SEH1L, GLTP, LHFPL6,
TRIP13, RND3, KIF20A, DCLRE1C, DESI1, AMPH, RRM2, SERPINB2, TAGLN, ANKRD1, CCT3, SYNC, IPO5, HOPX, TAF15, RRM1, TSPAN5, XIC, DDI2, AK4, SRP9, KLHDC8A, VOPP1, NPR3

Link: https://ncbi.nlm.nih.gov/gene/3685
